Organism: Homo sapiens
Source: Harmonizome dataset CMAP Signatures of Differentially Expressed Genes for Small Molecules
Set type: small molecule perturbation
Association: gene-small molecule associations by differential expression of gene following small molecule perturbation
Measurement: gene expression by microarray

Increased expression (98):
- BCL6 (BCL6 transcription repressor)
- HOXA11 (homeobox A11)
- KCND3 (potassium voltage-gated channel subfamily D member 3)
- PRB4 (proline rich protein BstNI subfamily 4)
- NECTIN1 (nectin cell adhesion molecule 1)
- SPON1 (spondin 1)
- PNMA3 (PNMA family member 3)
- TFAP2A (transcription factor AP-2 alpha)
- LOC100286895 (cell division cycle 27 homolog pseudogene)
- CTNS (cystinosin, lysosomal cystine transporter)
- ERAP1 (endoplasmic reticulum aminopeptidase 1)
- HOXA10 (homeobox A10)
- PLCB1 (phospholipase C beta 1)
- SLC11A1 (solute carrier family 11 member 1)
- ITGA2B (integrin subunit alpha 2b)
- APOH (apolipoprotein H)
- MED25 (mediator complex subunit 25)
- ACAN (aggrecan)
- ICAM1 (intercellular adhesion molecule 1)
- CTSZ (cathepsin Z)
- NRIP3 (nuclear receptor interacting protein 3)
- LRRK1 (leucine rich repeat kinase 1)
- FLJ22184
- SULT1E1 (sulfotransferase family 1E member 1)
- FGL2 (fibrinogen like 2)
- CAMK4 (calcium/calmodulin dependent protein kinase IV)
- STAC (SH3 and cysteine rich domain)
- NEUROD6 (neuronal differentiation 6)
- C6 (complement C6)
- TGM2 (transglutaminase 2)
- TUBA3C (tubulin alpha 3c)
- NID1 (nidogen 1)
- GLIPR1 (GLI pathogenesis related 1)
- CFB (complement factor B)
- CSGALNACT1 (chondroitin sulfate N-acetylgalactosaminyltransferase 1)
- CASP2 (caspase 2)
- ASMT (acetylserotonin O-methyltransferase)
- DIO2 (iodothyronine deiodinase 2)
- SGCE (sarcoglycan epsilon)
- LENEP (lens epithelial protein)
- BEGAIN (brain enriched guanylate kinase associated)
- TNPO2 (transportin 2)
- FBN1 (fibrillin 1)
- HUWE1 (HECT, UBA and WWE domain containing E3 ubiquitin protein ligase 1)
- SOX15 (SRY-box transcription factor 15)
- TAOK2 (TAO kinase 2)
- CLSTN3 (calsyntenin 3)
- CDKN2A (cyclin dependent kinase inhibitor 2A)
- RARB (retinoic acid receptor beta)
- AMELY (amelogenin Y-linked)
- LIMS2 (LIM zinc finger domain containing 2)
- EDN1 (endothelin 1)
- PTK2B (protein tyrosine kinase 2 beta)
- SCN11A (sodium voltage-gated channel alpha subunit 11)
- PAK5 (p21 (RAC1) activated kinase 5)
- MAPRE3 (microtubule associated protein RP/EB family member 3)
- URB1 (URB1 ribosome biogenesis factor)
- SLC19A3 (solute carrier family 19 member 3)
- ZNF362 (zinc finger protein 362)
- CDK13 (cyclin dependent kinase 13)
- SH2D2A (SH2 domain containing 2A)
- NF1 (neurofibromin 1)
- OMG (oligodendrocyte myelin glycoprotein)
- SPN (sialophorin)
- RUNX1 (RUNX family transcription factor 1)
- GP2 (glycoprotein 2)
- MVB12B (multivesicular body subunit 12B)
- SELL (selectin L)
- FGF18 (fibroblast growth factor 18)
- ZKSCAN7 (zinc finger with KRAB and SCAN domains 7)
- SIGLEC8 (sialic acid binding Ig like lectin 8)
- ZNF862 (zinc finger protein 862)
- SEMA4G (semaphorin 4G)
- NCF4 (neutrophil cytosolic factor 4)
- CSF1 (colony stimulating factor 1)
- SLC12A4 (solute carrier family 12 member 4)
- SLC39A9 (solute carrier family 39 member 9)
- SYNE3 (spectrin repeat containing nuclear envelope family member 3)
- SAA3P (serum amyloid A3, pseudogene)
- EHF (ETS homologous factor)
- PGAP3 (post-GPI attachment to proteins phospholipase 3)
- LILRB3 (leukocyte immunoglobulin like receptor B3)
- ACSM1 (acyl-CoA synthetase medium chain family member 1)
- CDC14B (cell division cycle 14B)
- SFTPB (surfactant protein B)
- H3C6 (H3 clustered histone 6)
- SFTPD (surfactant protein D)
- ZBTB17 (zinc finger and BTB domain containing 17)
- PDLIM4 (PDZ and LIM domain 4)
- DENND5B (DENN domain containing 5B)
- SOAT2 (sterol O-acyltransferase 2)
- TTLL3 (tubulin tyrosine ligase like 3)
- DAO (D-amino acid oxidase)
- MAU2 (MAU2 sister chromatid cohesion factor)
- CYP3A5 (cytochrome P450 family 3 subfamily A member 5)
- ACVR1B (activin A receptor type 1B)
- AHSP (alpha hemoglobin stabilizing protein)
- HTR4 (5-hydroxytryptamine receptor 4)

Decreased expression (97):
A1CF, A2M, A4GALT, ABCC2, ABL2, AKR1B1, APLP1, ARID3B, BICDL1, C10orf95, C8ORF60, CBR3, CBX8, CCP110, CENPC, CFAP45, CLDN15, CRYGC, DNMT3A, DYSF, EMID1, EMSY, ERCC2, ERN2, F3,
FAM53B, FGF13, GABRB2, GAMT, GK3, GLB1L, GNA14, GNG4, GNG7, H1-3, H2AC14, HDAC7, HMOX1, HOXC10, HOXC8, HYAL3, IFI27, IFIT1, IFT54, IRF9, IRX4, KCNK15, KCTD7, KHDRBS3, KRT24,
LRP3, MACF1, MACO1, MED9, MMP2, MTA2, MX2, NOD1, NPY4R, OAS3, OSGIN1, PAIP2B, PCDHB13, PDZRN3, PIK3IP1, PIM2, PLA2G3, PLEKHO2, PRSS22, QPCTL, RNF125, RNF126P1, RORC, RPL13P5, SAA4,
SCN1B, SEC14L2, SKIC2, SLC12A6, SLC12A8, SLC2A6, SLC35C1, SLC52A1, SLC9A5, STRA6, SYNC, TPSG1, TRIM36, UBTD1, USB1, VLDLR, ZBTB44, ZDHHC14, ZNF286A, ZNF552, ZNF665, ZNF76

Set: harman-4408
